Organism: Homo sapiens
Source: Enrichr library Diabetes Perturbations GEO 2022
Set type: genes differentially expressed in disease samples or models against controls
Resource: https://appyters.maayanlab.cloud/#/Gene_Expression_T2D_Signatures

Up-regulated or higher (85):
AKAIN1 ANKRD2 ANKRD66 ARR3 ASB12 ATCAY C2CD4D CATSPER4 CCDC42 CCNB3 CDHR1 CFAP57 CHRNG CRHBP CSN2 DHRS2 DNAAF19 DRD3 DSC3 DUOX2 FAM229A FAM24A FBXO16 FCRL6 FGF17
FGF5 FMN2 FREM1 FREM3 GABRG1 GDF3 GRPR GUCY2D GZMK HOXA9 HOXD1 HOXD10 HOXD3 HS3ST4 IGFLR1 IL2 KLK1 KLK12 KRT4 LRRC43 LSM7 LY6K MSMP MYRFL MYT1
NPC1L1 NWD2 OCLN OTOF OXGR1 PLB1 PLSCR5 POU3F4 RBBP8NL RP1 RSPO4 RXFP2 SFTA2 SHH SLC12A3 SLC15A2 SLC5A8 SOSTDC1 SPATA45 SUSD5 TEX36 TMEM200A TMEM207 TMPRSS4 TNFRSF17
TRAT1 TRPA1 TSPEAR TTLL6 UBL4B VWCE WNT10A WNT7B YIPF7 ZG16

Down-regulated or lower (125):
- A1BG (alpha-1-B glycoprotein)
- ABCB11 (ATP binding cassette subfamily B member 11)
- ACAN (aggrecan)
- ADAM7 (ADAM metallopeptidase domain 7)
- ADAMTS18 (ADAM metallopeptidase with thrombospondin type 1 motif 18)
- ADCY8 (adenylate cyclase 8)
- ADD2 (adducin 2)
- ADGRB1 (adhesion G protein-coupled receptor B1)
- AKAP14 (A-kinase anchoring protein 14)
- ANKRD63 (ankyrin repeat domain 63)
- ANO2 (anoctamin 2)
- APOC3 (apolipoprotein C3)
- AREG (amphiregulin)
- ARHGEF38 (Rho guanine nucleotide exchange factor 38)
- ART1 (ADP-ribosyltransferase 1)
- ASB11 (ankyrin repeat and SOCS box containing 11)
- ATP6V1G3 (ATPase H+ transporting V1 subunit G3)
- B4GALNT3 (beta-1,4-N-acetyl-galactosaminyltransferase 3)
- BRINP1 (BMP/retinoic acid inducible neural specific 1)
- CABP5 (calcium binding protein 5)
- CALCA (calcitonin related polypeptide alpha)
- CALML3 (calmodulin like 3)
- CAMKV (CaM kinase like vesicle associated)
- CAMP (cathelicidin antimicrobial peptide)
- CCDC160 (coiled-coil domain containing 160)
- CCDC175 (coiled-coil domain containing 175)
- CCDC24 (coiled-coil domain containing 24)
- CCDC89 (coiled-coil domain containing 89)
- CDHR5 (cadherin related family member 5)
- CIB4 (calcium and integrin binding family member 4)
- CIMAP1A (ciliary microtubule associated protein 1A)
- CLCN1 (chloride voltage-gated channel 1)
- CLDN2 (claudin 2)
- CNNM1 (cyclin and CBS domain divalent metal cation transport mediator 1)
- COL24A1 (collagen type XXIV alpha 1 chain)
- CRIP3 (cysteine rich protein 3)
- CSF2 (colony stimulating factor 2)
- CUZD1 (CUB and zona pellucida like domains 1)
- CYP1A1 (cytochrome P450 family 1 subfamily A member 1)
- DDX25 (DEAD-box helicase 25)
- DNAJC22 (DnaJ heat shock protein family (Hsp40) member C22)
- DRC5 (dynein regulatory complex subunit 5)
- EDDM3B (epididymal protein 3B)
- EFCAB6 (EF-hand calcium binding domain 6)
- EFNB3 (ephrin B3)
- ELOVL4 (ELOVL fatty acid elongase 4)
- EPX (eosinophil peroxidase)
- FAIM2 (Fas apoptotic inhibitory molecule 2)
- FAM151A (family with sequence similarity 151 member A)
- FGFR4 (fibroblast growth factor receptor 4)
- FOXD1 (forkhead box D1)
- FZD9 (frizzled class receptor 9)
- GAD1 (glutamate decarboxylase 1)
- GALR1 (galanin receptor 1)
- GEMIN4 (gem nuclear organelle associated protein 4)
- GNG8 (G protein subunit gamma 8)
- HAND2 (heart and neural crest derivatives expressed 2)
- HFM1 (helicase for meiosis 1)
- ISM2 (isthmin 2)
- IVL (involucrin)
- KCNK1 (potassium two pore domain channel subfamily K member 1)
- KEL (Kell metallo-endopeptidase (Kell blood group))
- KLF1 (KLF transcription factor 1)
- KRT20 (keratin 20)
- LAMP5 (lysosome associated membrane protein 5)
- LIPM (lipase family member M)
- LRAT (lecithin retinol acyltransferase)
- LTF (lactotransferrin)
- MAFA (MAF bZIP transcription factor A)
- MAGEE2 (MAGE family member E2)
- MB (myoglobin)
- MC5R (melanocortin 5 receptor)
- MPO (myeloperoxidase)
- MROH7 (maestro heat like repeat family member 7)
- MYH4 (myosin heavy chain 4)
- NOX1 (NADPH oxidase 1)
- NPHS1 (NPHS1 adhesion molecule, nephrin)
- PAX8 (paired box 8)
- PCDHA12 (protocadherin alpha 12)
- PDZRN4 (PDZ domain containing ring finger 4)
- PIN4 (peptidylprolyl cis/trans isomerase, NIMA-interacting 4)
- PIPOX (pipecolic acid and sarcosine oxidase)
- PLA2G2C (phospholipase A2 group IIC)
- PLEKHG4 (pleckstrin homology and RhoGEF domain containing G4)
- PLEKHS1 (pleckstrin homology domain containing S1)
- PMCH (pro-melanin concentrating hormone)
- PPP1R27 (protein phosphatase 1 regulatory subunit 27)
- PRG3 (proteoglycan 3, pro eosinophil major basic protein 2)
- PROP1 (PROP paired-like homeobox 1)
- PRR19 (proline rich 19)
- PRSS8 (serine protease 8)
- RBM24 (RNA binding motif protein 24)
- RNF186 (ring finger protein 186)
- RSPH1 (radial spoke head component 1)
- SAA1 (serum amyloid A1)
- SLC13A5 (solute carrier family 13 member 5)
- SLC17A7 (solute carrier family 17 member 7)
- SLC22A12 (solute carrier family 22 member 12)
- SLC35D3 (solute carrier family 35 member D3)
- SLC39A5 (solute carrier family 39 member 5)
- SLC45A2 (solute carrier family 45 member 2)
- SLC5A10 (solute carrier family 5 member 10)
- SLC6A14 (solute carrier family 6 member 14)
- SLCO1C1 (solute carrier organic anion transporter family member 1C1)
- SNAP25 (synaptosome associated protein 25)
- ST6GAL2 (ST6 beta-galactoside alpha-2,6-sialyltransferase 2)
- STK33 (serine/threonine kinase 33)
- SYCE1 (synaptonemal complex central element protein 1)
- SYCE1L (synaptonemal complex central element protein 1 like)
- TBX15 (T-box transcription factor 15)
- TEX101 (testis expressed 101)
- TEX11 (testis expressed 11)
- TEX22 (testis expressed 22)
- TGM5 (transglutaminase 5)
- TIPE3 (TNF alpha induced protein 8 like 3)
- TMEM63C (transmembrane protein 63C)
- TMPRSS3 (transmembrane serine protease 3)
- TNNC2 (troponin C2, fast skeletal type)
- TTC21A (tetratricopeptide repeat domain 21A)
- UCN2 (urocortin 2)
- UGT1A9 (UDP glucuronosyltransferase family 1 member A9)
- UTS2 (urotensin 2)
- VSTM2A (V-set and transmembrane domain containing 2A)
- WFDC2 (WAP four-disulfide core domain 2)
- ZCCHC13 (zinc finger CCHC-type containing 13)

Set: GSE151030 S273A Mm WAT
Study: GSE151030
